Organism: Homo sapiens
Source: Harmonizome dataset LINCS L1000 CMAP Chemical Perturbation Consensus Signatures
Set type: small molecule perturbation
Association: gene-small molecule associations by differential expression of gene following small molecule perturbation
Measurement: gene expression by L1000 assay

Increased expression (19):
- CASP10 (caspase 10)
- BRWD1 (bromodomain and WD repeat domain containing 1)
- TRAPPC6A (trafficking protein particle complex subunit 6A)
- NFKBIB (NFKB inhibitor beta)
- GSTZ1 (glutathione S-transferase zeta 1)
- VPS28 (VPS28 subunit of ESCRT-I)
- CEMIP2 (cell migration inducing hyaluronidase 2)
- RIPK2 (receptor interacting serine/threonine kinase 2)
- SLC3A2 (solute carrier family 3 member 2)
- DEFA5 (defensin alpha 5)
- PROS1 (protein S)
- GARS1 (glycyl-tRNA synthetase 1)
- EIF1AY (eukaryotic translation initiation factor 1A Y-linked)
- NFKBIA (NFKB inhibitor alpha)
- BTG1 (BTG anti-proliferation factor 1)
- HEXA (hexosaminidase subunit alpha)
- PDE1A (phosphodiesterase 1A)
- DUOX2 (dual oxidase 2)
- MUC2 (mucin 2, oligomeric mucus/gel-forming)

Decreased expression (8):
- SMC1A (structural maintenance of chromosomes 1A)
- DFFA (DNA fragmentation factor subunit alpha)
- RRM1 (ribonucleotide reductase catalytic subunit M1)
- SNX7 (sorting nexin 7)
- MREG (melanoregulin)
- GTF3C4 (general transcription factor IIIC subunit 4)
- FASTKD5 (FASTK mitochondrial RNA regulator 5)
- EIF1AX (eukaryotic translation initiation factor 1A X-linked)

Set: avermectin
Any of the macrolides obtained as fermentation products from the bacterium Streptomyces avermitilis and consisting of a 16-membered macrocyclic backbone that is fused both benzofuran and spiroketal functions and contains a disaccharide substituent. They have significant anthelmintic and insecticidal properties. (Chemical Entities of Biological Interest Ontology, CHEBI_50344)
